Organism: Homo sapiens
Source: Enrichr library LINCS L1000 Chem Pert
Set type: genes differentially expressed after treatment with a drug or compound
Resource: https://clue.io/

Up-regulated or higher (243):
ABAT, ABCB6, ABCC3, ABCC6, ABCF3, ACAA2, ACAD8, ACAT2, ACO2, ACOT9, ACOX1, ACOX3, ADAM17, ADAM22, ADAM23, ADAMTS7, ADARB1, ADCYAP1, AKAP17A, AKT1, ALDH7A1, AMDHD2, ANGEL2, ANGPTL2, ANKRA2,
ANXA2P2, ANXA9, AOX1, APBB2, APIP, APLNR, APLP1, APOA1, APOE, APPBP2, ARG1, ARHGAP12, ARHGAP28, ARHGEF18, ARID4B, ATF7IP, ATP6V0A1, ATP6V0A2, ATRX, ATXN2L, AURKA, AVP, BAIAP3, BAP1, BBX,
BDH2, BEST2, BHMT2, BIRC2, BRMS1, C10orf95, C1QA, C1QB, C2CD2L, C2CD3, CA12, CA5BP1, CACNA1D, CACNA1F, CALU, CAMK2B, CAPN1, CAPN11, CASQ2, CCDC144A, CCKBR, CCNA1, CCNA2, CCND2, CCR9,
CCT6A, CD300A, CD3E, CD44, CD58, CDC20, CDK10, CDKN2A, CDKN2D, CDS2, CEP68, CEP85, CFH, CHIT1, CHMP4A, CLU, CMPK1, CNPPD1, COL1A1, COPS7B, COPS8, CPNE3, CPNE6, CREG1, CRH,
CRISP1, CRYGB, CRYGC, CTBP2, CTNNA1, CTSS, CYP2A7, DAPK1, DCTD, DCUN1D4, DDX52, DHRS12, DHX38, DKFZP434A062, DKK3, DLGAP1, DMTN, DNAJC15, DNAJC16, DPM2, DPT, DR1, DST, DUSP22, ECEL1,
EDEM3, EDNRA, EI24, EID1, EN2, ENSA, EPHA3, ETV2, FAM168B, FBXL14, FBXO24, FSHB, FYN, GALR2, GDF10, GK, GNA11, GNAI3, GRIP2, GRK6, GRM1, GSC2, GTF2H3, GUCY1B2, HAB1,
HMGXB4, HS2ST1, IFT122, IGF1R, IGF2R, IGFALS, IQGAP1, IRS1, ISG20L2, KAT2B, KAT8, KATNA1, KAZN, KCNF1, KCNH6, KDM6A, KRAS, KRIT1, LAMA1, LAMA3, LIG3, LIMCH1, LMX1B, LST1, MAP3K4,
MARF1, MCUR1, MEAK7, MIA2, MPIG6B, MRPL12, MXI1, NAXD, NEU2, NFKB2, NOP14-AS1, NOTCH1, NOX4, NOX5, NPHS1, NPHS2, NPTN, NR2F6, NRXN2, NTRK2, NUP62, OGFRL1, OSGIN1, PACSIN3, PID1,
PKP3, PLEKHM1, PLPBP, PLS1, PNP, PPP1R3D, PPP6R1, PRAMEF11, PROM1, PRPF18, PSG1, PTGES, PTK2B, PTPN12, PTPRC, PTPRF, RAB3GAP2, RELB, RIPOR1, RMC1, RRAGA, SLC17A7, SNX6, SPP1, SYTL2,
TAF1A, TAF7L, TCP10L3, TEAD3, TEDC2, TIMP2, TLR5, TRIM2, UBL4A, UTP14A, VCAM1, VWA7, ZC3H7B, ZNF813, ZWILCH, ZWINT, ZXDB, ZXDC

Down-regulated or lower (222):
DSP, STAT5B, JPT2, ADK, UBE3C, CDC42EP2, CD4, AGER, WIPF2, RFX5, CTRL, CR2, ASB1, GFI1B, GCNT1, ACTR5, ATXN7L1, CCHCR1, HLTF, ZMYM2, GORASP2, C7, CROCC, EIF1, EBP,
UTP25, TRAPPC6A, PSMB1, HLA-DMA, CTTN, BAHD1, FRZB, COL4A3, GMIP, DSCC1, HROB, HMG20B, ACTR2, APPBP2, ADSL, CRYBB1, SYNE2, SCCPDH, IKBKE, DEGS1, ARID4B, DNAJC4, GABRR2, BTN3A1, TCERG1,
MNAT1, NR3C1, CLINT1, KBTBD2, HLF, APAF1, FRMPD1, DAXX, P2RY13, CHRNA6, FBRS, MYL9, POU2F1, CALR, BLK, ARHGAP25, MOG, ATP2C1, ELK4, ABHD2, CCNT2, KLF15, PSME2, ATP2A3, CADM4,
GNPAT, FUBP1, ASB4, CSPG5, ASPN, AMH, ARL6IP4, EED, AARSD1, NQO2, BMP7, PUM2, PCM1, EDA, DBP, CDC14A, PRDX6, UBE2L6, CXCR1, BSPRY, GPR25, SMNDC1, HILPDA, C2CD2, DKK3,
HR44, NCK2, FBXO11, CIRBP, TOP2A, EVI2B, ASMT, RAB3GAP1, ASAH1, GLRX3, CEP57, CABIN1, FBLN2, OXA1L, BMP4, EPO, ADD3, GPATCH3, CLTB, CAPN2, LINC01565, ID2, GLOD4, ARHGEF12, ASGR1,
TOX4, ELMO1, AIP, GUCY1A2, CD244, DUSP4, RAC2, GPR161, MAVS, ARMC8, ERAP1, JMJD6, SLC25A46, BLCAP, CHRNA4, CDC123, VAV3, GRM4, AMD1, ATP6V1D, ARAP2, EVX1, EPS8L3, NPRL3, POLD4,
DNAH17, ZC2HC1C, DPP6, CLEC4M, IFNA2, B3GALT1, GABPA, ADCY2, LRCH1, DNAJA2, GATA3, COL5A1, CYP1A1, CCDC93, EFCAB14, USP14, NUSAP1, CLCA1, BRD4, CD207, CLIC3, KBTBD11, CCNP, ARHGAP35, FZD1,
BMP5, AASDHPPT, CDKL5, COA1, FKBP1A, GGCX, DIPK2B, RPN1, FAM13A, CD47, NOSIP, CD3G, NPAS2, DVL2, ADGRB1, GAPDH, MYO1F, CRYZ, POLG2, GPRC5B, CHD3, DIMT1, ADAM5, GOSR1, TAF6,
CYB5B, ADCY1, GLRX, TIMM17B, ANXA5, APC2, AFF1, POP4, BCL6, ALDOC, CTNND1, TMCO1, AGK, CNTN2, TCF3, CBX3, ADGRE3, CAPZB, CD44, SHB, HUWE1, LPGAT1

Gene list: CPC017 MCF7 24H-thm-i-94-10.0
